# CPC006 MCF7 6H-hdac6 inhibitor isox-10.0

Organism: Homo sapiens
Source: Enrichr library LINCS L1000 Chem Pert
Set type: genes differentially expressed after treatment with a drug or compound
Resource: https://clue.io/

Up-regulated or higher (155):
ACLY ACOT9 ADAM23 ADAR ADCK2 ADCYAP1 AKR1C2 ALAS1 ALDH18A1 ALDH1B1 ALDH7A1 ALG12 AMDHD2 ANKRD34C AP1S1 AP2B1 APLNR APLP1 APOC1 APOE ARFGEF1 ARHGAP28 ARID4B ARL4C ARPP19
ATXN10 AURKA BAP1 BAX BEST2 BICC1 BIRC2 BMAL1 BNIP3 C10orf95 CA12 CA5BP1 CACNA1D CALM1 CAT CCDC144A CCNA1 CCNA2 CD3E CDC20 CDKN2A CEP68 CEP85 CFH CHIT1
CHMP4A CIB2 CLASP2 CLU COL18A1 COL1A1 COPS7B COPS8 COQ8A CPNE6 CREBL2 CRH CRISP1 CTBP1 CTNNA1 CXCL11 CYP11A1 CYP2A6 CYP2A7 CYP2E1 DAPK1 DBH DCTD DDR1 DDX52
DHRS12 DICER1 DKFZP434A062 DLGAP1 DMTN DNASE1L3 DNMT3L DOCK2 DPM2 DSG2 DST DUSP22 ECE2 EDRF1 ELK1 ELP4 ENSA ERBB3 ETV2 EXOC7 FOSL2 FRS2 FSHB FXYD5 GHR
GNAI2 GNAI3 GRK6 GSTM1 GTF2H3 GUCY1B2 GZMK H2AX HBS1L HERC6 HFE HSPH1 HTR5A IGFBP1 IGHM IL16 ISOC1 KAT2B KAT8 KIF18A KRT10 KRT31 LAMA3 LHCGR MAP3K4
MCOLN1 MELK MIA2 MPIG6B MTMR7 NAXD NEU2 NOTCH1 OGFOD2 PLPBP PLS1 PPIG PPP6R1 PROM1 PROS1 PRPF18 PTPRC RAB31 RAB3GAP2 RSU1 SLC17A7 TBC1D9B TCF20 TRIM2 VCAM1
VWA7 XIST XK ZNF586 ZXDB

Down-regulated or lower (131):
NPRL3 NUSAP1 ARID4B FAM171A1 ATG9A METTL4 FBN1 ASGR1 CREB3L1 BMP4 INTS15 TCF3 CD3G CLDN3 B3GALT1 IFNA2 JMJD6 SMNDC1 GLRX2 BAZ2A HNRNPDL FN1 TUBB6 ATAD3A DTX3
ERAP1 PTGES HEMK1 CD4 ELN AP1M2 ACTR2 DNAJC4 KCND3 ALDOC H3C11 PRDX6 DICER1 ATP2C1 RFX5 USP14 IL12A FHL2 HFE HADHA FBLN2 CCHCR1 CSNK1A1 CLIC3 ZNHIT2
HBB LPGAT1 PRNP TMCO1 ATP2A3 PCM1 KBTBD2 SUB1 ARHGAP32 HLA-DMA DAXX CSPG5 CPM HSPA1A DKK3 GNG11 ARHGAP25 ABHD4 MOG PUM2 CASK CYP4A11 CHCHD7 TRAPPC6A NOSIP
RAB3GAP1 BLK CDK5RAP3 ASMT RPL28 TAF11 CASP10 GRM4 PDE4DIP ZNF79 DHX34 TAFAZZIN NOC2L MNAT1 FBXO11 CNOT7 TCERG1 ZNHIT6 ABLIM1 RPAP1 UBE3C CALM1 DBP FERMT2 ZNHIT3
B3GNT1 ALX3 CASP1 LOC100170939 FGFR2 ACO2 CACNA1I DNAH17 P2RY13 ATP6V1C1 CASP6 LINC01565 ATP9A APC2 DMAC2L ZNF783 HUNK ARL3 ACTN2 CBLB CASP3 ARID5B AGK STAT5B GPR161
EIF4A1 ACTR5 ADD3 HUS1 CADM4 CISD1
